Gene list: STK25 knockdown 96h A375
Species: Homo sapiens
Database: Enrichr library L1000 Kinase and GPCR Perturbations
Set type: genes differentially expressed after knockdown, knockout, mutation or overexpression of the named gene
Resource: https://clue.io/

Up-regulated or higher (300):
RABEP2, PDPK1, LRP2BP, FSTL4, EPCAM, HADHB, IDUA, TSGA10, PPY2P, H2BC21, RPS23, BAZ2B, UBXN4, ATP6V0B, MAP3K9, DNAI2, EEF1A1, PMS2P4, MAPRE3, CDK13, VENTX, MARK2, CHD4, PANK4, MUSK,
THPO, SSR2, IFT38, C12orf43, ARL4C, CALCR, RPL34, PITPNM3, CDADC1, CCDC177, PLEKHH3, PTGS2, SCN2B, XIAP, AP4E1, PCDHA2, ETFDH, H2BC11, CFAP46, TRIM62, BAZ2A, KNOP1, JPH3, LOC100287590, PRDM9,
H2BC17, NIPAL3, KHDRBS1, SARDH, KLK15, CIITA, ZNF576, MAP9, ADAMTSL2, TAF1, IFNA6, CASP10, PBOV1, ZNF613, LRRC41, KDM6A, MSH3, RPS13, PDE12, BRAP, H4C8, TAF1B, GPR135, LATS1, MYO7B,
IGH, EDA, TEX12, RHPN1-AS1, SLC34A1, USP47, ATG2B, NOP14-AS1, ACVR1B, BTBD7, LOC100287483, PYGO1, PRCP, KAT6A, ABCC10, SIKE1, PPBPP2, TCP10L, ZNF688, SPACA1, KIF26B, RPL37, ERCC3, H4C4, CFAP74,
STK10, MCF2L-AS1, H2BC15, CDH8, CNGB1, RNF187, FLJ20712, YY2, ZIC4, AANAT, KIAA0509, EGR4, ACOXL, SSBP2, RPS18, INPP1, BET1L, RPL7A, GRK4, NDST2, SFSWAP, IMPG1, SMPD1, IL36R, PSORS1C1,
ATP2B3, FLJ13224, RBPJL, TRMT61A, TAS2R14, MC3R, RPL23A, PHF3, ATXN7L3B, ST8SIA2, TARS2, RPL27, PDC, TBC1D29P, RPAP2, KLK1, DNAH2, SYNRG, ZNF205-AS1, TSSK1B, NOL10, PCDH11X, CDK5R1, RAD21L1, SCN9A,
C5AR2, CBLB, DENND6B, PHKG2, PLA2G15, SUPT7L, MAGIX, PCDHA6, SLC16A10, SPTBN4, CRHR1, MORC1, CIRBP, FOXJ1, NCDN, ZNF3, SCN11A, NFKBIL1, SPATA31F2P, H2BC3, BRWD1, EEF1G, LIMD1, DTX3, TPT1,
COL11A1, NOS2, SCNM1, VENTXP1, MSH4, GHR, JMJD4, PKNOX1, PRRC2C, TNP2, PLAAT2, COQ8B, SRPK2, TEDAR, RPS15, YIPF4, RPS6, TAS2R10, MEF2D, PRKAA2, CCZ1, ATXN3L, RAPGEF3, HCN4, ISG20L2,
LOC100288594, SIGLEC8, MC1R, TACR1, N4BP3, UBXN1, B3GALT1, LOC257152, PPIA, TMEM127, EMILIN2, BTRC, LINC02249, PACS1, ASIC2, GALNT8, FEZF2, IL37, SLC25A12, ZBTB7A, LOC100093698, PRKN, RASGRP2, ITGA2, ASIC3,
ZNF711, DNAJC4, PACRG, SLC2A4, NISCH, CRISP1, IRGQ, JAK3, HOXD3, RPL41, GPER1, PUM1, KDM5A, MAU2, HCRTR1, LIMS3, DNAI4, PCDHGB6, PLA2G2F, LOC100131532, DOP1A, IL12B, TFPT, PKDREJ, GLT8D2,
PLA2R1, H3-4, CADPS, PLCH2, TLL2, CCNA1, CYP2U1, OR7C1, EDDM3A, RARA, UCN, PAPOLB, ABCD2, RUNX1, CEACAM21, OR11A1, PRPF38B, ARSD, GAPDH, SUZ12, DNAI1, AIPL1, RPL19, SPATA6L, SIK2,
USP29, FBXO41, ALKBH4, TRIP11, NCOA3, RNF25, EPRS1, GIPR, LRRN2, ZNF446, LIAS, DYRK2, ATP2B2, LAMTOR5, LOC100294145, NR5A1, RASGRF1, ICOSLG, H2AC4, MAGEL2, BRF2, CCR10, TRIM33, CACNA1G, LOC57399

Down-regulated or lower (300):
LINC00474 RHO ANP32CP ADCY1 GTSE1 CLEC4E PIDD1 ZNF221 TRIM10 MIF CEP41 SLC19A1 ONECUT1 OR52A1 SPR ADI1 C1orf159 LCAT CRHR2 SPG21 NPY2R UBE2L6 ULK4 LOC100130331 OR1A1
FOSL1 MIIP ADCYAP1R1 TUBA8 TAS2R7 VAC14 HDLBP PSMB2 IFNW1 DLGAP2 SPDEF EHMT2 PSIP1 GPR32 SMC4 SLC1A7 MAPK8IP1 MKRN2 POU6F1 IL17A CRYBG2 SCAND2P UTS2 DGCR5 ARPP19
BTNL2 KLHDC2 CLDN11 SPAM1 ATG4B REEP4 RGSL1 HTR3B HNF4G ACSBG2 SOX30 CCHCR1 CCDC7 GART STK25 RPS4Y1 FAM120C ATF7IP2 RPSA SLC5A4 MASP1 MYO10 INCENP CCNB1 COLEC10
DTWD1 DEPDC1 WWOX KIF13A VCPIP1 N4BP2L2-IT2 OPRM1 PAK2 HRH4 SMAD9 ZBTB14 PKMYT1 NEK2 ADCY10 MMP27 THAP4 RPA4 GNPDA1 MEPE PDLIM7 AARS1 PPP1R12B CCL16 GLE1 TBC1D1
DNAJA4 TAL1 UBE2S ATF7 PPP1R2C MAPK1IP1L HSPB1 TBX19 IPO8 ALPI TUB KIR3DX1 GABRQ HSPB2 DRICH1 DIDO1 COPS8 C1orf174 KRT38 NUP88 PLSCR1 ADAM18 ACSL6 DTYMK CER1
FGF23 KIF15 ZFY HPF1 KIF2C SCARB1 PLA2G3 MCUR1 CDC20 AURKB CAPN10 TACR3 NCAPH2 TROAP RPA1 ZNF835 PSMG2 RGR MUC8 CDK2 APBA3 OSGIN2 GABPB1 COL19A1 DTNA
CCT8L2 NELFB CFAP70 GGTLC2 SEPTIN2 LINC01587 PADI4 ADAM20 PIK3R4 TAFAZZIN ATP8B3 SORBS1 PCCB PPP1R7 ZNF384 CAMK2G ADAM22 SCLY DNPEP PAK1 IL17RC HCG4B HPSE2 CYP2A7P1 AQP4
LOXL3 IL1A CRKL EIF4EBP1 API5 TSPO2 KCNJ10 MPL TRAF2 SNX6 GSTT4 PAK4 RNF185 SLC26A6 NUP188 APBA1 CRYBB2 IRS4 SLC68A1 MAGOH2P AURKA ITGA9 HJURP CYLC1 PTTG3P
RPL32 TAS2R8 LRRC37BP1 HTR4 RSU1 H4C13 ANXA7 SLC39A9 OTULINL EPHA3 KIFC1 FOXN3-AS2 PSME2 IFNA16 FCAR NUP205 SAC3D1 CSE1L PRKAG2 AXL DOLPP1 VAPB PRAMEF11 FAM184A MYCBP
RUNX2 LINC01565 SSX7 PHF2 PROZ CDC25C CDCA3 PASK ERCC8 GTPBP1 PSMB6 RPN1 CNTLN TTC22 ILK NME8 DISC1 LOC145678 NTNG1 PPEF2 SQSTM1 F2RL3 OR12D3 BCKDHB REEP5
LPAR4 FAM182B PHLPP2 TULP2 SEH1L PGAM1 LAMA1 VPS50 NCKIPSD BUB1 KRT33B OCRL ALDH1L1 ZNF235 TBL1Y FANCA BCL2L10 LARP4B KCNC3 CEP43 NFKBIB LDHB APOL5 ADAM5 ELP1
MTMR8 KRT76 DFFB PPP2R3C BIRC5 TPRA1 DPH2 POFUT1 PRKY NF2 UBE2A WAPL DNAJC8 SLC66A3 PSG11 GLRX3 SNRPA1 KYAT1 CATR1 RASL12 TBP CDC23 MVK NUDT7 SLC12A4
